Gene set: CPC008 MCF7 24H-ncgc00182382-01-10.0
Species: Homo sapiens
Database: Enrichr library LINCS L1000 Chem Pert
Set type: genes differentially expressed after treatment with a drug or compound
Resource: https://clue.io/

Up-regulated or higher (108):
PAX4, PPFIBP2, NOP14-AS1, CLU, MIA2, ERGIC3, CEP76, JMJD7, AASS, CCL17, PROS1, ANKRD12, NQO2, CLN3, NEMP1, PSMB5, DTNA, ATP1A1, CAPZA2, DPYSL4, LDLR, NYX, HNRNPA3, LAMB3, BBS4,
ITGA2B, PATJ, EPS15, SNHG20, B9D2, CDHR1, RREB1, ENSA, PLCE1, MRPL15, PXN, LOC440434, SYNGR3, TMEM59L, SHTN1, CACNA1I, ZXDB, CIZ1, SH3BP5, PRR5, EP300, DTL, HAVCR1, ITGB1BP1, TBC1D1,
IL16, NPEPL1, KATNA1, PPWD1, PIGF, CNMD, PCMT1, ZXDC, REEP4, BBIP1, CD36, PKLR, HTR5A, ULK2, ARHGAP19, ALDOB, IBTK, PPAN, PRPF18, NR0B1, NRXN2, CDC42EP4, IGF1R, KDM5B, TALDO1,
ATRAID, NFX1, LYRM1, BNC2, OGFOD1, OAZ2, LRPAP1, NASP, BRAP, APOA1, PTK2B, ZWILCH, CNPPD1, CD81, COL4A3, ZWINT, KNL1, CPD, ITIH3, CEP68, LMO4, KCNJ12, ARF6, ASAP2, KRT4,
RPA1, ADAMTS8, UBR7, LILRB3, USP14, TANC2, ADRA1A, NR0B2

Down-regulated or lower (87):
- ATP6V0C (ATPase H+ transporting V0 subunit c)
- DOK4 (docking protein 4)
- QTMAN (queuosine-tRNA mannosyltransferase)
- ALDOA (aldolase, fructose-bisphosphate A)
- UFM1 (ubiquitin fold modifier 1)
- CD33 (CD33 molecule)
- ALDH9A1 (aldehyde dehydrogenase 9 family member A1)
- ZNF274 (zinc finger protein 274)
- BRCA2 (BRCA2 DNA repair associated)
- ARID3B (AT-rich interaction domain 3B)
- APOC4 (apolipoprotein C4)
- BAHD1 (bromo adjacent homology domain containing 1)
- CCDC33 (coiled-coil domain containing 33)
- FGFR2 (fibroblast growth factor receptor 2)
- CCL7 (C-C motif chemokine ligand 7)
- CTSD (cathepsin D)
- MNAT1 (MNAT1 component of CDK activating kinase)
- WDR83OS (WD repeat domain 83 opposite strand)
- ARMH3 (armadillo like helical domain containing 3)
- EEF1D (eukaryotic translation elongation factor 1 delta)
- AASDHPPT (aminoadipate-semialdehyde dehydrogenase-phosphopantetheinyl transferase)
- NRSN2 (neurensin 2)
- SYNE2 (spectrin repeat containing nuclear envelope protein 2)
- FAM163A (family with sequence similarity 163 member A)
- ASGR2 (asialoglycoprotein receptor 2)
- SATB1 (SATB homeobox 1)
- CREBZF (CREB/ATF bZIP transcription factor)
- GATA3 (GATA binding protein 3)
- DCP1A (decapping mRNA 1A)
- CSTF1 (cleavage stimulation factor subunit 1)
- HOXD10 (homeobox D10)
- CLUL1 (clusterin like 1)
- CALM1 (calmodulin 1)
- GAPDH (glyceraldehyde-3-phosphate dehydrogenase)
- DMPK (DM1 protein kinase)
- ATP9A (ATPase phospholipid transporting 9A)
- FEZ2 (fasciculation and elongation protein zeta 2)
- FST (follistatin)
- PIN1 (peptidylprolyl cis/trans isomerase, NIMA-interacting 1)
- FBXO38 (F-box protein 38)
- MIF (macrophage migration inhibitory factor)
- GAR1 (GAR1 ribonucleoprotein)
- HADHA (hydroxyacyl-CoA dehydrogenase trifunctional multienzyme complex subunit alpha)
- ALDH6A1 (aldehyde dehydrogenase 6 family member A1)
- H1-6 (H1.6 linker histone, cluster member)
- APOD (apolipoprotein D)
- CCT8L2 (chaperonin containing TCP1 subunit 8 like 2)
- ANXA11 (annexin A11)
- ADAM22 (ADAM metallopeptidase domain 22)
- CEACAM1 (CEA cell adhesion molecule 1)
- ARG2 (arginase 2)
- P2RX2 (purinergic receptor P2X 2)
- CASP10 (caspase 10)
- TPD52L2 (TPD52 like 2)
- CHRNG (cholinergic receptor nicotinic gamma subunit)
- MINDY1 (MINDY lysine 48 deubiquitinase 1)
- WIPI1 (WD repeat domain, phosphoinositide interacting 1)
- CCDC40 (coiled-coil domain 40 molecular ruler complex subunit)
- GPR161 (G protein-coupled receptor 161)
- NOP14-AS1 (NOP14 antisense RNA 1)
- CD207 (CD207 molecule)
- NRTN (neurturin)
- CIB2 (calcium and integrin binding family member 2)
- ASMT (acetylserotonin O-methyltransferase)
- DENND3 (DENN domain containing 3)
- ATXN7L1 (ataxin 7 like 1)
- CCDC25 (coiled-coil domain containing 25)
- HLA-DRA (major histocompatibility complex, class II, DR alpha)
- CALML5 (calmodulin like 5)
- FLT1 (fms related receptor tyrosine kinase 1)
- CD7 (CD7 molecule)
- RETREG2 (reticulophagy regulator family member 2)
- FBRS (fibrosin)
- CASP2 (caspase 2)
- ADGRB3 (adhesion G protein-coupled receptor B3)
- ASH1L (ASH1 like histone lysine methyltransferase)
- ACRV1 (acrosomal vesicle protein 1)
- BABAM2 (BRISC and BRCA1 A complex member 2)
- BLVRA (biliverdin reductase A)
- KPLCE (KPRP N-terminal and LCE C-terminal like protein)
- ESRRA (estrogen related receptor alpha)
- ARL3 (ARF like GTPase 3)
- MTCL1 (microtubule crosslinking factor 1)
- RAB27A (RAB27A, member RAS oncogene family)
- CLEC1B (C-type lectin domain family 1 member B)
- CTNNA1 (catenin alpha 1)
- IL1R1 (interleukin 1 receptor type 1)
